Organism: Homo sapiens
Source: Enrichr library LINCS L1000 Chem Pert Consensus Sigs
Set type: genes differentially expressed after treatment with a drug or compound
Resource: https://maayanlab.cloud/sigcom-lincs/#/Download

Up-regulated or higher (246):
DNM1L, MLPH, ACTB, COL5A2, MAGEA12, REG1A, RELB, PSMB8, LTF, PPT1, KRT8, SORL1, CAMK2N1, TMEM230, CLEC5A, STXBP6, MBOAT7, RIOX2, DDX21, ASNS, TRIB2, SHC1, CSE1L, PCNA, LDOC1,
VEGFA, NSUN5, PFN2, NUDT15, TRIM44, POLR3E, B3GALNT1, IMP4, NQO1, ERAP2, MAPKAPK5, SLC7A5, APBB2, IVNS1ABP, KCNJ15, REG3A, ADA2, ADAMTS1, GREB1, VSNL1, DENND1A, PTPRM, CHGB, DLG1, ANPEP,
POSTN, AHCYL1, ABCC5, SMYD2, RHOBTB3, KRT18, SUPT16H, EXT1, HSPH1, TUBB, P3H2, ORC1, PHACTR4, ZNF652, TJP2, INHBB, RPL10, INPP4B, OXA1L, PXDN, SLC6A8, FOSL1, ODC1, PLCB4, GSTT1,
WWC1, TRIB3, SSX1, CCNB1IP1, KRT19, G6PD, SNRPB, TKT, ADAT1, GABRE, DMTF1, NAV2, IGLL1, SOX9, MOK, COG7, DPP8, EZR, SELENBP1, SERPINA6, APEX1, UBE2G2, HPCAL1, NGRN, NPR3,
SYCP2, MRPS2, LEF1, KCNJ16, CFB, PLBD1, CLIC3, FABP6, PSMB9, LSG1, TTC3, MBOAT2, DHTKD1, SLC24A3, TYMS, ID1, PIGB, ENTPD1, TFRC, MAP4K4, NTS, CPE, RFNG, ANOS1, PSMD5,
STC2, CKAP4, TARBP1, RGS16, REL, PMM2, RIN2, MAGEA6, CFAP298, PKM, GRIA2, POLG2, SNX5, EIF2S3, SRM, CBS, CUX1, DEFA5, CHN1, FZD5, GPR65, UTP14A, PRPF4, CXCL9, PCLO,
TGFBI, DKK1, GJA1, IFITM3, ENPP2, DLC1, TSPAN4, EIF2S2, CDC20, LMO3, HIC2, MAGEA3, ATIC, TSR1, SMYD3, ITGA6, MSMB, ADCY1, C2CD2, SLC2A3, COL1A2, ZNF395, RANBP1, HSP90AB1, SLCO3A1,
RTN1, CKB, DCLRE1C, SHMT2, LYZ, PLK2, LARP1, SIK1, ANXA2, JADE1, PGD, SNAP25, NOP56, COL4A5, CST1, CAPG, CCDC86, PUS7, MLH1, HSPA4, HK2, ROGDI, HLTF, CDK5RAP2, FUCA1,
KRT7, SLC7A11, AUTS2, RGS4, ZNF331, DCT, SH3BP4, LRIG1, SERPINA1, YWHAB, TMEM185B, TMEM243, NELL2, PEA15, DAP, COTL1, AKR1C3, GALC, FKBP1A, PRKCH, SERPINB2, STC1, RRS1, NFKB1, PFN1,
ANXA3, SPP1, CSTA, PPM1H, YWHAH, NACC2, ASPM, GALNT14, GNAS, CDC25B, PAX5, GNAQ, PLXNA1, ZMAT3, S100A12, IFITM1, ADARB1, NEBL, DSTN, SET, EIF5B

Down-regulated or lower (246):
ABCA8 ABCB1 ACSL5 ACTR1A ADGRG2 AIF1 AKAP7 ANK2 AREG AZGP1 BATF3 BBX BHLHE41 BIN1 BMI1 BMP6 BTG1 C1R CALCA CAMLG CAPZA2 CASP3 CCDC6 CCL20 CD300A
CD52 CDC5L CDH19 CDKN1B CDO1 CEP57 CGA CGRRF1 CLDN8 CLEC2B CLIC5 COA3 COL14A1 COX7A1 COX7A2 CPT1A CRBN CRIPT CUEDC2 CXCL12 CXCL14 CYBA DAPK1 DCK DCN
DEGS1 DES ECI2 EFNA1 EGR2 ELK3 ESR1 F2R FBLN5 FBXO3 FCGRT FEM1C FGG FILIP1L FLNC FLRT2 FOXO4 FXYD1 GABARAPL1 GABARAPL2 GAS1 GGA1 GGH GIMAP4 GJB1
GLA GMFG GPR137B GPX3 GRAMD1C GRB14 GSTO1 GTF2B GUCY1A1 HMG20B HMOX1 HOPX HOXC6 HPGD HS3ST1 HSD17B2 HSPA1A ICAM2 IL6ST IP6K2 ITM2C JAG2 JMJD1C KCTD12 KDM5A
KLF10 KRT10 KRT14 KRT5 LPL LTBP1 LTBP3 LUM LYN LYPD1 LYPLA1 LYVE1 MAGT1 MAPKAPK2 MATN2 ME1 MEF2C MELK MIA MLLT11 MMP7 MMRN1 MMUT MREG MSX1
MT1H MTDH MTUS1 MYH11 MYLK MYO6 NCAM1 NDRG1 NLGN4X NPTX2 NR1D2 NRN1 OSBPL8 P2RY14 P4HA1 PALMD PDCD4 PDGFRA PDGFRL PDLIM3 PEG3 PERP PI3 PJA2 PLA2G2A
PLEK PLN PLSCR4 PMP2 PNRC1 PPP2R2B PPP2R3C PROM1 PSIP1 PSMD10 PTN PTPRE PTPRZ1 RABAC1 RAMP1 RAP1A RAP2A RARRES2 RASGRP3 RBP1 RDH11 REEP1 RETREG3 RGL1 RHOC
RNF11 RRAGD S100A7 SAR1A SAR1B SARAF SCRG1 SEC24A SECISBP2L SELENOW SERPINA3 SERPINA5 SERPINB3 SERPINB4 SFN SFRP4 SGCE SLAMF7 SLC1A1 SLC26A2 SLC30A1 SLC75A1 SLK SLPI SMTN
SORBS1 SORBS3 SOS2 SPINK1 SPINK2 SQOR SRPX ST6GAL1 STAB1 STK10 STK3 SV2C SWAP70 SYNM TAC1 TDO2 TFPI TIE1 TMED5 TMEM176A TMEM176B TMEM255A TMEM45A TMEM59 TMEM70
TMOD1 TOX3 TRAPPC3 TRIO TSPAN13 TSPAN8 TUBB6 TXNIP UBL5 UGCG UQCRH USP6NL VAV3 VPS26A VPS4B WASHC4 WBP1L WWP1 YTHDF3 ZBTB10 ZNF586

Gene list: Radezolid
